Organism: Mus musculus
Source: Enrichr library RNAseq Automatic GEO Signatures Mouse
Set type: genes differentially expressed between conditions of a GEO RNA-seq study

Up-regulated or higher (250):
2310003L06Rik, Dgkk, Pax2, Dennd4c, Klrb1, Hectd2, Slc44a5, Cdc34b, Tnik, Fundc1, Vmn1r62, Wwc1, Phf10, Kcnn2, Ppip5k2, Adgre4, GM10720, Fbp1, Dpysl3, Tsga8, Igf1r, Shf, Mtus2, Psg23, Tmem106c,
Ppm1m, GM10719, Gm5157, Hecw1, Or1e1c, Xlr4d-ps, Fxyd6, Krt71, Meioc, Kiz, Shmt2, Terb1, Gm13360, Grina, Insr, Anp32b, Tcl1b5, Vma21, GM21738, Fbxo2, Eif1ad4, Ptpre, Neo1, Ppm1k, Rcn3,
Ccl2, Rbm15b, Stk3, GM11168, Tll1, Tiparp, Kera, Daglb, Ccl3, Sspn, Pals2, 4932414N04Rik, Plcb4, Scml2, Fdx1, Add3, Txndc2, Prr5, Il2rb, Arhgap15, Dnajc22, Art5, Vmn2r-ps61, Smarcal1, GM10722,
Ighv1-60, Tdo2, Tmem72, Wdr5b, Adcy1, Nav2, Adgb, Tmf1, Magea9-ps, Abcb1b, Mtdh, Nlrp4f, Grb10, Rpia, Tcerg1l, Glis1, Trpc5os, Fhip1a, Enpep, Hnmt, Pgk2, Fnbp1l, Ctrb1, Lect2, Cd200r1,
Tesc, Stx8, Omt2a, Clvs1, Usp21, Glcci1, Srsf19, Tubgcp4, Plxna4, Bach2, Sorcs2, Atp11a, Eif1ad16, Cfap53, Plekha2, Ank3, Alms1, Olah, Clmb, Ppp2r2b, Rab38, C2cd5, Stxbp1, Tnip2, Slc9a4,
Pramel47, R3hdm4, Fer1l6, Stat6, Opn3, Dut, Cat, Gm4847, Tgfbrap1, Ly6e, Sacs, Eif1ad8, Rasa2, Cdh1, Tcl1b3, Vezf1, Ahnak, Kcnq1, Bicdl2, Ofd1, Rpp25, Dhcr7, Bbs9, Cnn1, Gm4567,
Tada1, Gm10693, Fbxl17, Sema3e, Rerg, Dcdc2c, Pid1, Fate1, Egfr, Cdo1, Omt2b, Rbx1-ps, Phf13, Ski, Smad3, Abhd16a, Hoxb2, Lrch1, Krtap4-13, Zfp560, Raet1d, GM17535, Cpb1, 1700010I14Rik, Cds1,
GM10721, Dhtkd1, Ankrd31, B020011L13Rik, AC133103.7, Cyp2b19, Cyp2c40, Nlrc4, Pramel28, Zswim9, Serpinb3a, Btg4, Kpna7, Trim44, E2f1, Gm15091, Lrp2bp, Cstb, Hpse, GM10717, Gm5798, Elk4, Gm904, Dmrt2, Cd226,
Prr23a4, Stard3nl, Gm42652, Tcl1b4, H1f1, Cbfa2t3, Smagp, Dhx33, Lrrcc1, Oas1f, Dynlt5, Nek1, Egln2, Smurf1, Slc2a9, Hepacam2, Tox3, Myo1h, Kctd8, Shtn1, Bcar3, Igkv13-87, Cd69, Coprs, Adamts9,
Fgd6, Naa60, Mcm2, Grm2, Ankra2, Col6a3, Tmem163, Ralgps2, Prkg1, Arhgef2, Ccr3, 1700018B08Rik, Scnn1b, Dnah14, Gm6771, Gbp5, Foxo3, Antxr1, Il33, Gm28438, Lrrtm4, Map1b, Peak1, Arb2a, Zc3h6

Down-regulated or lower (250):
Slc25a31, Mpzl3, Zfp719, Gm10076, Shq1, Dclre1c, Prim2, Cyrib, 1700084J12Rik, Aurka, Sh3bgrl2, Psmc1, Tmem167b, Ckap2l, Slc39a3, Alg2, Rad18, Apba3, Trib1, Zdhhc9, Bub3, Use1, Lbx2, Fam76b, Atl2,
Tmem129, Zfp207, Mrpl22, Tmem165, Slc39a11, Catsperg1, Gfra3, Gm4767, Yju2b, Sap30bp, Prkar1a, Dync2i2, Tmem70, Ndufa9, Gpr160, Ufsp1, Gfi1b, Cep72, Atp13a1, Bet1l, Pimreg, Gpat2, Gpatch11, Rbm5, Fbxo48,
Pkp3, Tex19.1, Tdpoz4, Rbmxl1, Uba5, Birc2, Ndufb11b, Tmem18, Nprl3, Pitpnb, Uba6, Tmem116, Trim43c, Tmx2, Pqbp1, Idh3b, Il1rap, Gm15109, Smc2, Usp9y, Ccdc137, Dctn2, Slc35b1, Inpp5b, Suclg1,
Rars2, Pdia4, Cenpm, H2ac11, H2ac14-ps, Cenpl, Rabggtb, 2610005L07Rik, Ap2a2, Prnp, Trappc13, Lyz1, Pts, Gm16367, Psmc3, Zng1, Ferry3, Med21, Spire2, Klf2, Ltn1, Map2k2, Fdxacb1, Pax3, Gtf2h3,
Gca, Kbtbd2, Kin, Ccnt2, Nutf2-ps1, Def8, Reep6, Gm4202, Ulbp1, Trim80, Eri2, Gba1, Zfp422, Nlrp5-ps, Atraid, Kctd18, Gm7286, Gm10557, Pgls, Gm28661, Erlin2, Gm1980, Nup160, AC163611.1, Smim15,
Fads2b, Dnaaf10, Zfp433, Pnlip, Ash2l, Tmem40, Mkrn2os, Nrm, Rad51ap1, Cbr1, Impa1, Cdc40, Depdc1b, Gm10778, Timcc, Mblac2, Hspa13, Erp44, Ppwd1, AI597479, Gm21992, Gskip, Ppcdc, Zfp119a, Ado,
Ifnar1, Rnf181, Rnf113a2, Gadd45a, Pik3c3, Pcyox1l, Ncapg, Ints9, Ap3m2, Cspp1, Trim43a, Usp17lb, Mrgbp, Taf1b, Duxbl1, 9130401M01Rik, Stmn3, Flvcr2, Zfp953, Gm21092, Gm4799, Pramel30, Myo3a, 1110038F14Rik, Psmd5,
Rsrp1, Ndufv1, Prdx3, Hmgb1-ps2, Cep44, Mrpl47, Pfn1, BC028528, Abraxas2, Gm3055, Fkbpl, Liph, Elovl5, Borcs8, Mrps12, Commd9, Scnm1, Thoc5, Tuba1b, Polr3k, Slc25a42, Skic8, Pes1, Uqcc6, Supt20,
Cops5, Prmt9, Mob2, Selenoi, Zfp36, Hikeshi, Ints4, mt-Nd3, Cend1, Gadd45b, Paxbp1, Polr2m, Gja3, Pef1, Trim43b, Ift70a1, Mtx2, Gm28437, Dnmt3c, Irf3, Dalrd3, Shoc2, Hint3, Sppl2b, Gnptg,
Hsd17b14, Mpp7, Fdft1, Cphx1, Mrps22, Blzf1, Pdk2, Atp5f1d, Capza1, Coa5, Kif3c, Rnf25, Gstcd, Gm3336, Zfp958, Decr2, Ppp1r7, Obox4-ps17, Atp5pf, Fsip1, Pramel31, Mvk, Cbx5, Eipr1, Ptrh1

Gene set: Gadd45 Deficient 2-Cell Embryos GSE127719 1
Study: GSE127719
